Organism: Homo sapiens
Source: Harmonizome dataset CMAP Signatures of Differentially Expressed Genes for Small Molecules
Set type: small molecule perturbation
Association: gene-small molecule associations by differential expression of gene following small molecule perturbation
Measurement: gene expression by microarray

Increased expression (98):
- TNFAIP6 (TNF alpha induced protein 6)
- ZNF335 (zinc finger protein 335)
- LOC730101 (uncharacterized LOC730101)
- ATP12A (ATPase H+/K+ transporting non-gastric alpha2 subunit)
- SMTN (smoothelin)
- GOT1 (glutamic-oxaloacetic transaminase 1)
- MARCKS (myristoylated alanine rich protein kinase C substrate)
- GEM (GTP binding protein overexpressed in skeletal muscle)
- SOX10 (SRY-box transcription factor 10)
- MICA (MHC class I polypeptide-related sequence A)
- COL8A1 (collagen type VIII alpha 1 chain)
- ZC3H7B (zinc finger CCCH-type containing 7B)
- KLHL36 (kelch like family member 36)
- NFKBIA (NFKB inhibitor alpha)
- PDK4 (pyruvate dehydrogenase kinase 4)
- AUTS2 (activator of transcription and developmental regulator AUTS2)
- RPS6KA2 (ribosomal protein S6 kinase A2)
- SPTB (spectrin beta, erythrocytic)
- NNAT (neuronatin)
- ZNF44 (zinc finger protein 44)
- IFNB1 (interferon beta 1)
- GNRH1 (gonadotropin releasing hormone 1)
- RYR1 (ryanodine receptor 1)
- CLGN (calmegin)
- SORBS3 (sorbin and SH3 domain containing 3)
- DDIT3 (DNA damage inducible transcript 3)
- CAP2 (cyclase associated actin cytoskeleton regulatory protein 2)
- CTH (cystathionine gamma-lyase)
- SERPINE1 (serpin family E member 1)
- P2RX7 (purinergic receptor P2X 7)
- CPE (carboxypeptidase E)
- ITGB3 (integrin subunit beta 3)
- LY96 (lymphocyte antigen 96)
- ST3GAL6 (ST3 beta-galactoside alpha-2,3-sialyltransferase 6)
- BEST1 (bestrophin 1)
- KCNG1 (potassium voltage-gated channel modifier subfamily G member 1)
- HIVEP2 (HIVEP zinc finger 2)
- GRIP2 (glutamate receptor interacting protein 2)
- NECAB2 (N-terminal EF-hand calcium binding protein 2)
- ITPR2 (inositol 1,4,5-trisphosphate receptor type 2)
- PSPH (phosphoserine phosphatase)
- IL11 (interleukin 11)
- LMF1 (lipase maturation factor 1)
- HEY1 (hes related family bHLH transcription factor with YRPW motif 1)
- CHAC1 (ChaC glutathione specific gamma-glutamylcyclotransferase 1)
- REEP2 (receptor accessory protein 2)
- CMAHP (cytidine monophospho-N-acetylneuraminic acid hydroxylase, pseudogene)
- IFIT2 (interferon induced protein with tetratricopeptide repeats 2)
- NEBL (nebulette)
- CNOT9 (CCR4-NOT transcription complex subunit 9)
- TRIM3 (tripartite motif containing 3)
- GFPT1 (glutamine--fructose-6-phosphate transaminase 1)
- KLF3 (KLF transcription factor 3)
- INHBE (inhibin subunit beta E)
- CDC42BPA (CDC42 binding protein kinase alpha)
- PPM1E (protein phosphatase, Mg2+/Mn2+ dependent 1E)
- VCX2 (variable charge X-linked 2)
- JAG1 (jagged canonical Notch ligand 1)
- NR1I2 (nuclear receptor subfamily 1 group I member 2)
- ZNF821 (zinc finger protein 821)
- CTIF (cap binding complex dependent translation initiation factor)
- PHLDA1 (pleckstrin homology like domain family A member 1)
- ENPP2 (ectonucleotide pyrophosphatase/phosphodiesterase 2)
- ATF5 (activating transcription factor 5)
- GLDC (glycine decarboxylase)
- TRIB3 (tribbles pseudokinase 3)
- CNNM4 (cyclin and CBS domain divalent metal cation transport mediator 4)
- FRS3 (fibroblast growth factor receptor substrate 3)
- RGS16 (regulator of G protein signaling 16)
- TGFA (transforming growth factor alpha)
- ESRP1 (epithelial splicing regulatory protein 1)
- EGR1 (early growth response 1)
- SLC7A11 (solute carrier family 7 member 11)
- MAPK11 (mitogen-activated protein kinase 11)
- RIMS2 (regulating synaptic membrane exocytosis 2)
- MYF5 (myogenic factor 5)
- DCSTAMP (dendrocyte expressed seven transmembrane protein)
- MMP19 (matrix metallopeptidase 19)
- FAM13A (family with sequence similarity 13 member A)
- POU6F1 (POU class 6 homeobox 1)
- COL18A1 (collagen type XVIII alpha 1 chain)
- ZFP36L1 (ZFP36 like 1 zinc finger CCCH-type)
- HPCAL4 (hippocalcin like 4)
- BIRC3 (baculoviral IAP repeat containing 3)
- TCAF1 (TRPM8 channel associated factor 1)
- ARAP2 (ArfGAP with RhoGAP domain, ankyrin repeat and PH domain 2)
- ADCK2 (aarF domain containing kinase 2)
- CNTN1 (contactin 1)
- EIF1AY (eukaryotic translation initiation factor 1A Y-linked)
- PPP1R15A (protein phosphatase 1 regulatory subunit 15A)
- DTX2 (deltex E3 ubiquitin ligase 2)
- SLN (sarcolipin)
- TCP10L3 (t-complex 10 like 3 (pseudogene))
- NOL3 (nucleolar protein 3)
- MBNL1 (muscleblind like splicing regulator 1)
- EIF5 (eukaryotic translation initiation factor 5)
- THAP10 (THAP domain containing 10)
- PCDHA5 (protocadherin alpha 5)

Decreased expression (100):
- PRTN3 (proteinase 3)
- FUT8 (fucosyltransferase 8)
- EXOSC1 (exosome component 1)
- ASB13 (ankyrin repeat and SOCS box containing 13)
- ZNF219 (zinc finger protein 219)
- SAC3D1 (SAC3 domain containing 1)
- RPL13P5 (ribosomal protein L13 pseudogene 5)
- SDF2L1 (stromal cell derived factor 2 like 1)
- RRS1 (regulator of ribosome synthesis 1)
- TACC3 (transforming acidic coiled-coil containing protein 3)
- KIF23 (kinesin family member 23)
- MACF1 (microtubule actin crosslinking factor 1)
- UBL4A (ubiquitin like 4A)
- TRABD (TraB domain containing)
- BTBD18 (BTB domain containing 18)
- TUBA4A (tubulin alpha 4a)
- DPY19L2P2 (DPY19L2 pseudogene 2)
- UNG (uracil DNA glycosylase)
- STARD3 (StAR related lipid transfer domain containing 3)
- ACADSB (acyl-CoA dehydrogenase short/branched chain)
- FJX1 (four-jointed box kinase 1)
- SLC22A5 (solute carrier family 22 member 5)
- POLE2 (DNA polymerase epsilon 2, accessory subunit)
- MXD3 (MAX dimerization protein 3)
- RIN1 (Ras and Rab interactor 1)
- CTSD (cathepsin D)
- IRF8 (interferon regulatory factor 8)
- CRYL1 (crystallin lambda 1)
- TSPAN32 (tetraspanin 32)
- KIAA0930 (KIAA0930)
- ETAA1 (ETAA1 activator of ATR kinase)
- DENND5B (DENN domain containing 5B)
- UPK3A (uroplakin 3A)
- TIMM22 (translocase of inner mitochondrial membrane 22)
- CCR2 (C-C motif chemokine receptor 2)
- NFE2 (nuclear factor, erythroid 2)
- RABL6 (RAB, member RAS oncogene family like 6)
- KRT8P12 (keratin 8 pseudogene 12)
- NCAPH (non-SMC condensin I complex subunit H)
- SLC8B1 (solute carrier family 8 member B1)
- ACP6 (acid phosphatase 6, lysophosphatidic)
- DEAF1 (DEAF1 transcription factor)
- KIF20A (kinesin family member 20A)
- STRA13
- ZNF37BP (zinc finger protein 37B, pseudogene)
- LZTS3 (leucine zipper tumor suppressor family member 3)
- PORCN (porcupine O-acyltransferase)
- PRG2 (proteoglycan 2, pro eosinophil major basic protein)
- L2HGDH (L-2-hydroxyglutarate dehydrogenase)
- KMT5A (lysine methyltransferase 5A)
- RNF121 (ring finger protein 121)
- RPS6KB2 (ribosomal protein S6 kinase B2)
- LPCAT1 (lysophosphatidylcholine acyltransferase 1)
- PAGR1 (PAXIP1 associated glutamate rich protein 1)
- NT5DC2 (5'-nucleotidase domain containing 2)
- TRMT2A (tRNA methyltransferase 2A)
- PPRC1 (PPARG related coactivator 1)
- DCAF13 (DDB1 and CUL4 associated factor 13)
- ACP3 (acid phosphatase 3)
- TERT (telomerase reverse transcriptase)
- TRAF2 (TNF receptor associated factor 2)
- DDX31 (DEAD-box helicase 31)
- P2RY2 (purinergic receptor P2Y2)
- RPUSD2 (RNA pseudouridine synthase domain containing 2)
- ADGRA3 (adhesion G protein-coupled receptor A3)
- PRAMEF11 (PRAME family member 11)
- DDN (dendrin)
- CCNB1 (cyclin B1)
- SPR (sepiapterin reductase)
- NDE1 (nudE neurodevelopment protein 1)
- URB2 (URB2 ribosome biogenesis homolog)
- USP20 (ubiquitin specific peptidase 20)
- BATF (basic leucine zipper ATF-like transcription factor)
- ADAMTS1 (ADAM metallopeptidase with thrombospondin type 1 motif 1)
- NTSR1 (neurotensin receptor 1)
- POLE (DNA polymerase epsilon, catalytic subunit)
- RSAD1 (radical S-adenosyl methionine domain containing 1)
- ZNHIT2 (zinc finger HIT-type containing 2)
- AGPAT3 (1-acylglycerol-3-phosphate O-acyltransferase 3)
- RHOBTB2 (Rho related BTB domain containing 2)
- CEBPA (CCAAT enhancer binding protein alpha)
- CHML (CHM like Rab escort protein)
- CCNE1 (cyclin E1)
- BTBD8 (BTB domain containing 8)
- HSPE1 (heat shock protein family E (Hsp10) member 1)
- MAT2A (methionine adenosyltransferase 2A)
- ZNF696 (zinc finger protein 696)
- GFI1 (growth factor independent 1 transcriptional repressor)
- NXPE3 (neurexophilin and PC-esterase domain family member 3)
- CBFA2T3 (CBFA2/RUNX1 partner transcriptional co-repressor 3)
- AP5S1 (adaptor related protein complex 5 subunit sigma 1)
- SLITRK5 (SLIT and NTRK like family member 5)
- CISH (cytokine inducible SH2 containing protein)
- ERCC6L (ERCC excision repair 6 like DNA helicase)
- KIFC1 (kinesin family member C1)
- TUBGCP5 (tubulin gamma complex component 5)
- PAK1 (p21 (RAC1) activated kinase 1)
- THBS4 (thrombospondin 4)
- POLR2F (RNA polymerase II, I and III subunit F)
- NAGPA (N-acetylglucosamine-1-phosphodiester alpha-N-acetylglucosaminidase)

Gene list: gossypol-2202
